Organism: Homo sapiens
Source: Harmonizome dataset NIBR DRUG-seq U2OS MoA Box Gene Expression Profiles
Set type: drug perturbation
Association: gene-drug perturbation associations by differential expression of gene following drug perturbation
Measurement: gene expression by RNA-seq

Increased expression (18):
SNRPD2, TRMT112, GLS2, RPS18, C19orf33, KRT18, HSPB1, MYL6, PPDPF, CDC20, SSR4, LAS1L, MYL2, BLVRB, SNU13, MED28, NAA10, CIAO2B

Decreased expression (10):
WDR48, TAC4, METAP2, PHF10, ADI1, PLA2G15, NUMA1, COMMD7, PIM3, RTRAF

Set: AC-49-ZR23_10uM
Dose=10uM, SB 206553, 5-HT2C Antagonists;5-HT1A Receptor Partial Agonists;5-HT2B Antagonists targeting HTR1A, HTR2B, HTR2C (Novartis, 5163)
Link: https://pubchem.ncbi.nlm.nih.gov/compound/5163
